Set: BRD-K53414658_-666_A375_6.0_h_10.0_um
Species: Homo sapiens
Database: Harmonizome dataset LINCS L1000 CMAP Signatures of Differentially Expressed Genes for Small Molecules
Set type: small molecule perturbation
Association: gene-small molecule associations by differential expression of gene following small molecule perturbation
Measurement: gene expression by L1000 assay

Increased expression (18):
- AARS1 (alanyl-tRNA synthetase 1)
- AMDHD2 (amidohydrolase domain containing 2)
- APOD (apolipoprotein D)
- ASNS (asparagine synthetase (glutamine-hydrolyzing))
- CCND2 (cyclin D2)
- CHAC1 (ChaC glutathione specific gamma-glutamylcyclotransferase 1)
- EEF1A2 (eukaryotic translation elongation factor 1 alpha 2)
- FGFR2 (fibroblast growth factor receptor 2)
- HERPUD1 (homocysteine inducible ER protein with ubiquitin like domain 1)
- MARS1 (methionyl-tRNA synthetase 1)
- NUPR1 (nuclear protein 1, transcriptional regulator)
- PCK2 (phosphoenolpyruvate carboxykinase 2, mitochondrial)
- PSAT1 (phosphoserine aminotransferase 1)
- SCUBE2 (signal peptide, CUB domain and EGF like domain containing 2)
- SHMT2 (serine hydroxymethyltransferase 2)
- SOX2 (SRY-box transcription factor 2)
- TP53 (tumor protein p53)
- TRIB3 (tribbles pseudokinase 3)

Decreased expression (41):
MYC, JUNB, HES1, NET1, CEMIP2, DKK1, CCND1, PLAUR, IER3, MOK, TGM2, CD59, LIF, GEM, ELK3, CD24, ADRB2, TFPI2, DUSP5, FBN2, S100A2, PHLDA1, HBEGF, PLK2, ALDH1A3,
NPY, EGR1, KLF10, EGR3, FOSL1, ENC1, MALT1, CCL20, SOX9, AKR1B10, F3, TM4SF1, DUSP6, MAFF, DCBLD2, CDH6
